Organism: Homo sapiens
Source: ChEA3 benchmark signatures
Content: genes that go up after a single transcription factor is knocked out, knocked down or overexpressed (GEO study)

Genes (369):
SLC17A5, SORL1, GOLGB1, LGALS3, PAMR1, FRMD4A, UBE2H, MFAP4, GAA, COL11A1, KLHL24, PELI2, PHLDA1, FAR2, COL15A1, GSTT1, UNC5C, PDGFRL, PKNOX2, ITGA4, IGFBP7, PLAU, MEF2C, MXD4, BIN1,
CREB3L1, KDELR3, CCPG1, FGL2, CPE, IRF9, CRABP2, VLDLR, AMBN, IGFBP2, NPTX2, DPYSL3, SOBP, TFAP2B, SPARCL1, NBL1, MME, RPS6KA2, HEY1, DSP, CALCRL, SELENBP1, RTN2, FLRT1, ALDH1A3,
POSTN, DDIT4, CAST, TPCN1, OPTN, LUM, KIFAP3, FOXO1, BMP5, DAAM2, TP53I3, SPATA6, FUT8, PRG4, ITPRID2, GPRC5A, NNMT, CYP1B1, LAMA5, TSC22D1, PRSS23, CRELD2, FBN1, RHOBTB1, TMEM45A,
CALCOCO1, CCL2, DACT1, SLC12A8, VCAN, NID2, OLFML2A, LOXL2, S100A10, SULF1, PDGFRB, BBOX1, ADGRL2, SLAMF1, SAT1, KCTD12, SEMA6A, HTRA1, NUPR1, ZFHX4, SEMA3A, IFI44L, BGN, PTPRO, SMAD3,
IGFBP5, S100A4, SLC22A4, LEFTY2, BNC2, CA12, CHST15, SEMA6D, CRISPLD2, NMRK1, CLU, THSD7A, SYNE3, DNAJB9, GPNMB, GFPT2, SEC24D, TNFSF4, PDLIM1, RASL11B, C1R, CRYAB, BTG1, FAM110B, P3H2,
SPATA20, CTSO, SERPINE1, STON1, COL1A1, RGS16, UNC5B, SYT11, CAPN1, MYLIP, COL4A1, BACH2, CLIP3, IGSF3, TRO, NDRG1, MXI1, CTSF, TSPAN5, CXCL8, NT5E, ATP10D, GAS7, CFI, LTBP2,
CORO2B, TRIM62, PCK2, SEMA3C, SRPX, TRAM2, RNASE4, S100A3, SNAI2, PPP1R3C, CUL7, SPRY1, LIPA, PDCD4, AQP1, PLSCR4, EHD3, ZCCHC24, LAMC1, NEFL, MICAL1, SPOCK1, NR3C1, MATN2, BTN3A3,
COL4A2, PLCB4, PLAT, GSDME, RPS6KA5, LTBP1, WIPI1, S100A2, SCRG1, LPL, IGFBP3, TACC2, PMP22, H2BC21, TM6SF1, ANGPT1, FILIP1L, ITGAV, MGLL, ANXA4, EDNRA, TMEM100, GAP43, ARSJ, CDH2,
ITGA2, PAPSS2, MMP10, HMGCL, PTGS2, SLC14A1, ANOS1, TLE1, NID1, CCNG2, KIZ, EYA1, MMP2, GATA6, STK32B, F2RL1, DCN, ENDOD1, SIGLEC15, PLK2, COL3A1, ORAI3, RFTN1, FOXC1, GEM,
SERPING1, IL7R, MVP, SERPINF1, CD44, RHOC, LXN, EPS8, NUAK1, APH1B, LARP6, PDZD2, PTPRE, CXCL14, PCOLCE, PDLIM2, SPP1, P3H1, LMO2, EEIG1, STC1, HERPUD1, DKK1, MAP3K7CL, THBS3,
TDO2, PNRC1, ANKRD13C-DT, GUCY1A2, JAM2, LRRC17, ROR1, CRYBG1, COLEC12, HEBP2, PDGFRA, CRELD1, ADRB2, TFPI2, RIN2, TIMP4, DDX60, ZNF804A, MYOF, POLD4, LMCD1, LRP10, MGP, LAMB2, COL5A1,
RTN1, CHST2, DCLK1, KDR, FZD7, DPYD, LOX, FAP, KIF5C, ARMCX1, TGFB1I1, CRABP1, COL6A3, PTGFR, ASL, ACVR1, MYLK, SOX9, PGM1, TRPS1, ADCY6, CDC42EP3, TRIB3, P4HA2, STXBP1,
CALHM2, IER3, KCNMB4, TJP2, PTN, FAM114A1, MTUS1, MANBA, COL6A2, IL33, KLF3-AS1, SREBF1, NLRP1, NBR1, UBE2L6, ETHE1, PPIC, TNFSF15, SPRY2, WDR13, PCTP, RAI14, NEFM, LTBP3, SDC2,
ARHGAP44, MAP2, SVIL, ENC1, TENM3, PTX3, TRIL, INHBE, PPFIBP1, WNT5B, GRN, SOSTDC1, VCAM1, AHNAK2, MAGED2, SNX7, SNED1, TGFBR3, TYRP1, PSD3, ZBTB38, BBOF1, SASH1, COL1A2, ARHGAP29,
SELENOP, LRRC49, TLR3, CYTL1, RGS20, ABCA8, TGFBI, CHST7, LRP1, GAS2, CHAC1, P3H4, RGS4, OAS1, ITPR1, A2M, ZIC1, ABHD4, CXCL12

Experiment: FLI1 KD HUMAN GSE27524 CREEDSID GENE 1605 UP
